# Timolol-10 mg/kg in Water-Rat-Heart-1d

Organism: Rattus norvegicus
Source: Enrichr library DrugMatrix
Set type: genes differentially expressed in rat or human cells and tissues after a compound
Resource: https://ntp.niehs.nih.gov/drugmatrix/

Up-regulated or higher (297):
Abcb6, Abhd18, Abtb2, Acadl, Actl6a, Adi1, Adora3, Agpat1, Akap4, Akt1, Alas1, Alox15, Amacr, Anapc2, Anxa2, Aqp7, Araf, Arf5, Arhgap21, Arl1, Arl4a, Arl6ip5, Arpc1a, Asic3, Atp5mf,
Atp5pb, Atp5po, Atp6v1c1, Baat, Babam2, Banf1, Bmal1, Bnip1, Bola1, C18h18orf32, C1h11orf58, Calm2, Capn15, Ccdc126, Ccl6, Ccng1, Ccr5, Cd36, Cdk1, Chrac1, Chst10, Ciao2a, Clns1a, Clpp, Cmbl,
Cmc1, Cog2, Col5a3, Commd6, Cops9, Coq3, Cox14, Cox19, Cox7b, Csrp3, Cstb, Ctnnal1, Cyp1b1, Dapk1, Ddi2, Dhrs7c, Dio1, Dmac1, Dnajc15, Dph3, Dusp11, Dusp2, Eif2b4, Eif2s2, Eif3g,
Eif4e2, Eif5, Ephx2, Faap24, Fahd2a, Fez2, Fgf9, Fitm1, Fmc1, Foxa3, Gadd45gip1, Gatad2b, Gbe1, Gclm, Ghdc, Glod5, Gphn, Grik5, Grpel1, Gsta2, Gstp1, Hccs, Hddc3, Hhatl, Hikeshi,
Hmga2, Hopx, Htra1, Ibsp, Idh3g, Inha, Inhbe, Isca1, Isca2, Isg20l1, Itgb1bp2, Itm2c, Jtb, Katnbl1, Kcna2, Kcnt1, Khk, Kmt2b, Lage3, Lamtor1, Larp7, Lgals1, Luc7l2, Mag, Map2k5,
Med21, Mfn1, Mgat3, Mmp14, Mmp2, Mob2, Mpc1, Mrpl14, Mrpl15, Mrpl16, Mrpl18, Mrpl28, Mrpl32, Mrps14, Mrps16, Mrps23, Mrps24, Mrps33, Mrps5, Msrb1, Myo9a, Nap1l4, Naxe, Ncoa3, Ndufaf8,
Ndufb11, Ndufb2, Ndufb8, Nedd8, Nipsnap1, Nmnat3, Npc2, Nptxr, Nubp1, Obscn, Orm1, P2rx2, Pabir1, Papss1, Paxx, Pccb, Pcmtd2, Pcna, Pcsk7, Pdcd6ip, Pdk1, Pecr, Pfdn1, Pfdn5, Phldb1,
Phpt1, Pklr, Plaat3, Plat, Pld2, Plec, Plekhf1, Pnrc1, Pnrc2, Polr2c, Pop5, Popdc2, Ppa1, Ppargc1a, Ppm1f, Ppp1ca, Ppp1cb, Ppp1cc, Ppp4r3a, Prdx2, Prph, Prpsap2, Psma5, Psma6, Psmb10,
Psmb2, Psmb3, Psmb7, Psmd12, Psmd13, Psme1, Ptpn7, Pts, Pttg1ip, Rai14, Ran, Rangrf, Rapsn, Rarres2, Rbis, Rdm1, RGD1561181, Rhoc, Rnaset2, Rpl12, Rpl29, Rpl32, Rpl39, Rps10, Rps11,
Rps15, Rps17, Rps19, Rps20, Rps3a, Rps5, Rrad, Rrp7a, Rsrc2, S100a1, S100a16, S100b, Samm50, Sar1b, Sars1, Schip1, Selenow, Serpini2, Sert1, Sh2b1, Slc14a2, Slc16a1, Slc25a20, Slc6a8, Slk,
Slpi, Smad5, Smim7, Smim8, Smpd1, Sms, Snapin, Spink8, Spon2, Srsf5, Svip, Sycn, Tacr1, Tafazzin, Tarbp2, Tbca, Tbce, Tcea3, Tceal9, Tefm, Tfam, Tfg, Timm13, Tmed7, Tmem126a,
Tmem141, Tmem14c, Tmem256, Tmem50a, Tnf, Tnni3, Tpsb2, Trim63, Trir, Tspan12, Ttc1, Txn1, Uqcc2, Uqcrc2, Uqcrh, Usp3, Uxt, Vps29, Vps51, Ypel3, Ywhag, Zfp469

Down-regulated or lower (303):
Abca1 Acaa2 Acta1 Actn2 Adamtsl4 Adprhl1 Adsl Afg3l2 Auh Ak3 Akr1a1 Akr1b1 Anapc5 Ankrd10 Anp32e Anxa5 Arl2bp Arl8b Atad1 Atp1b1 Atp2b1 Atp5f1a Atp5f1c Atp5f1d Atp5mc1
Atp5mc2 Atp5mc3 Bag3 Bckdhb Bola3 Bpnt1 Bri3 Btbd1 Btg2 Bzw2 C1qbp C20h6orf136 Calm3 Camk1 Camk2g Casq2 Cav1 Cavin1 Cavin3 Ccdc47 Cd48 Cd74 Cdipt Cdk19 Cdv3l1
Cfl1 Ciapin1 Cisd1 Ckm Clpx Clu Coa5 Col4a1 Col6a3 Copa Copb2 Cox5a Cox6a2 Cox8b Cpt1b Crat Cs Csrp1 Ctbp1 Cxcl12 Cxxc5 Cycs Dab2ip Ddit4l Ddx6
Dennd5a Depp1 Dlat Dlc1 Dnpep Dram2 Dsp Dusp3 Dusp7 Dynll1 Ece1 Echs1 Eef2 Egln1 Ehd2 Ehd4 Esd Etfb Ets1 Fblim1 Fbxw5 Fhl1 Fn3k Fth1 Gdi2
Gfm1 Gja1 Glul Gnat3 Gpc1 Gspt1 Guk1 Gypc Hadhb Hibadh Hip1 Hk1 Hmgn1 Hnrnpk Hsd17b10 Hspa5 Hspb3 Hspb6 Hspb7 Hspe1 Htra3 Idh3a Idi1 Igfbp5 Immt
Inpp5a Ip6k1 Isyna1 Itga7 Ivns1abp Jup Kank1 Kansl2 Kgd4 Kiaa1191 Klf9 Kmt5a Lamp2 Lamtor2 Larp4b Ldaf1 Ldb3 Ldhal1 Lhfpl6 Lix1l Lmod2 LOC100125365 LOC120102456 LOC312678 LOC685548
LOC690109 Lrpprc Ltbp4 Lzts2 Macrod1 Man1c1 Map1a Map2k1 Med25 Mef2a Mgp Micos10 Mims1 Mknk1 Mlycd Mrfap1 Mrps12 Mxd4 Myadm Mybpc3 Myh9 Myl3 Mylk3 Napa Ndufa10l1
Ndufa3 Ndufa5 Ndufb10 Ndufb5 Ndufb7 Ndufs6 Ndufv2 Nedd4 Nexn Nfib Nme2 Nnt Nop53 Npm1 Nrbp2 Nrep Ntm Oxa1l Pacc1 Park7 Pcbp1 Pde4dip Pdlim3 Penk Pgk1
Phb2 Phospho1 Pitpnb Plcg1 Pmm2 Pmpca Pnpla2 Poglut3 Pola2 Ppfibp1 Ppp1r3c Ppp2cb Ppp2r1b Psma1 Psme2 Ptpn11 Puf60 Pyroxd2 Qki Rab11b Rab29 Rab3a Rab6a Raly Rbm39
Rbpms2 Rcan2 Rere Retsat Rhot1 Rnasek Rnf10 Rpl10 Rpl21 Rpl23 Rpl6 Rps6 Rps8 Rpsa RT1-Da Rtl8a Rtn2 Scn7a Sdcbp Sdhb Septin2 Sf3b2 Slc12a7 Slc25a3 Slc38a2
Snw1 Snx3 Sod2 Son Sorbs1 Sparc Sparcl1 Sptbn1 Srsf11 Stard7 Stat3 Suclg1 Sulf2 Sumo3 Sypl1 Tagln2 Tcf4 Tcp1 Tjp1 Tle5 Tln1 Tmem175 Tmem65 Tmod1 Tnni3k
Tns1 Tomm22 Tpcn1 Tpm4 Tpt1 Trim72 Tsc22d1 Tsc22d4 Tsen34 Tspan3 Tuba1b Tubb4b Txnip Ube2j2 Uncx Vdac2 Vdac3 Vegfa Wbp1l Wbp2 Wdr1 Wdr13 Wdr83os Wsb2 Ybx1
Ybx3 Zeb1 Zfand6
